Organism: Homo sapiens
Source: Harmonizome dataset CMAP Signatures of Differentially Expressed Genes for Small Molecules
Set type: small molecule perturbation
Association: gene-small molecule associations by differential expression of gene following small molecule perturbation
Measurement: gene expression by microarray

Increased expression (98):
NDRG2, DICER1, ARTN, EFS, ZNF155, SLC13A4, SPTBN1, CARD14, MEFV, TUBA3C, ABHD6, COMP, NME8, IVL, MEAK7, PTPN1, KMT5A, GSAP, MBD1, DEF6, RRP12, GLP1R, TAF1, CLCN7, LOC284244,
ADGRG1, FNTB, COL1A1, SERPINB13, TRIL, AGAP2, PPFIA3, C3AR1, COL14A1, AIM2, SMAD3, ADORA1, CD209, MAGOH2P, STOML1, CLEC4E, TTC38, B9D1, MPO, ESR1, CIDEB, TRADD, NSD2, LMTK1, LIMK1,
HGD, TPP1, LPAR3, COMT, NUDCD3, PRF1, DLGAP1, S100B, SELP, PITX1, INPP5K, TLX3, SIGLEC8, PAX4, EIF2AK1, MYOZ3, AMBP, RPS4Y1, SPTBN5, ELK3, MYCL, ANKZF1, IL12B, COL9A3, MID1,
ATP10A, UTP25, ADGRE2, ANXA2P3, MYO9B, ITGBL1, IZUMO4, DNAJC4, PDZD2, SLC24A1, RALGDS, INPP4A, PLD1, FCGR2B, TNFRSF17, BMP1, SCUBE3, MED16, LTA, SLC43A1, LAT2, NFKBIB, RARRES2

Decreased expression (98):
ACTL8 ADAM2 ADAP2 ADTRP AMH ARC B3GNT3 BBC3 BPHL CABYR CD3D CGA CISH CLCN6 CLDN17 CYP26A1 DNAJC28 EAF2 EGFL7 ELMO3 ENTPD7 FAAP24 FAM131A FAM184A FBXO2
FSTL3 GABPA GRTP1 H4C4 HERC3 HIVEP3 HOXB2 HOXC5 HSD17B1 IL12RB1 INF2 INO80D IPO8 IQSEC2 JMJD4 KCNN4 LAMA3 LHPP LHX6 MBNL3 MCOLN3 MCTP1 MXD3 N4BP3 NIPAL2
NOL12 NOS1AP NUDT2 NUP62CL NXPH4 ODF2 OLFML2A OPRPN OTUD3 PACS1 PIP5K1C PLA2G4C POLH PRODH PTPN14 RAB11FIP5 RANGAP1 RAPSN RFNG RPL23AP32 SH2D4A SIRAL2 SLC17A2 SLC20A2 SLC26A2
SLC35C1 SLC38A12 SLC44A1 SPINK5 SSBP3 SYNC TBX19 TCHH TMEM121 TMEM51 TNKS2 TUBG2 UBQLN4 VIM WDR62 WDR91 WLS ZBED1 ZNF205 ZNF324 ZNF668 ZNF778 ZSWIM1

Gene set: terguride-6459
